BRD-A19037878_trichostatin A_A549_6.0_h_10.0_um
Homo sapiens, Harmonizome dataset LINCS L1000 CMAP Signatures of Differentially Expressed Genes for Small Molecules

Set type: small molecule perturbation
Association: gene-small molecule associations by differential expression of gene following small molecule perturbation
Measurement: gene expression by L1000 assay

Increased expression (657):
VNN1 H2BC5 INSR RTN2 PDCD4 ESYT1 CAPZB EFNB2 VTCN1 PHTF2 AK1 CREB3L2 TPSB2 IGL VCL TFF3 CTR9 OSTF1 E2F2 DAAM2 SERPINE2 AQP3 CEMIP A2M SMPD1
TENT5A NPC2 AGT BIN2 RRAGC CHAC1 CLIC3 ACAT1 PTGER3 SCGB1D2 GM2A TSPAN13 RARRES1 FN1 AACS SLC31A2 TXNIP PAPSS1 ANOS1 CLEC11A EIF5B TAX1BP1 WDTC1 IGFBP2 FCER1G
RIMS3 ASAP3 CEACAM1 PRSS2 EFHD1 SLC25A4 PXDN CDKN1C CD72 LAPTM5 TSNAX FOXN3 FUCA1 PTP4A3 HSDL2 ARL3 CDK2AP2 TPST2 C1QB MAP1LC3B BSG QSOX1 ATP6V0E2 CAPN3 MT1G
MT1E ASPN IFI27 PCOLCE2 SEPTIN6 STMN2 POP5 ANKRD46 CACNA2D2 STAB1 LDLRAD4 RAB40B HSPA2 SPINK2 OSBPL8 DNAJB9 XK PSPH OAT PPFIA1 HOXC6 UBR7 RNASE6 NEFH IRF7
SURF1 PLXNA3 CLU BZW2 ACAD8 GRK5 COBL L1CAM STXBP1 TLK2 PDZD2 MAN1A1 FADS3 HMG20B SERPINA5 RAPGEF5 C14orf132 SST CALM1 ETHE1 GPD1L WDR47 SYNE3 FGF9 GCH1
FILIP1L JCHAIN THBS2 HLA-DQB1 INHBA ZG16 EIF5A GALNT6 ACOT7 PBX3 1060P11.3 OSR2 IGKC FGFR4 TKTL1 HGF GAS1 SAT1 TBC1D4 ACKR3 SOAT1 IQGAP2 GMCL1 PROM1 HLA-DQA1
GRN PLIN2 DCXR ABCG1 PDLIM3 EDNRB RUBCNL HSD17B2 MTSS1 DKK3 MAGEB2 SLC9A6 ZSWIM8 DLK1 GRAMD2B ACSL1 CKB SPINT2 PPL RIOK3 PIP4K2C MYB H3C10 NPRL2 NBL1
CD74 FBLN5 NSDHL TMSB15A MICA RHOBTB3 YPEL5 TUBB2A VAMP7 IMPA2 RGS2 IQGAP1 SNCA MAOA CD14 BBLN LHFPL6 CHI3L2 MLF1 NTAN1 ANXA6 FHL1 ISG15 TFPI PTGER4
COL11A1 CDH11 MGST3 NDUFV1 SPINK4 G0S2 CD9 ADRB2 DEPP1 HLA-B TRIM36 COG5 LRCH4 ACAA2 CPD FAM117A PEG10 MBNL2 EPAS1 DNAJB2 SRPX OSTM1 SPINK1 CEBPA CYB5R1
FBP1 DDX3Y UBE2A TTC3 SLC1A4 GSDMB GATA6 RPS6KA1 CRABP1 ALAS1 ZNF331 GATA3 GOLGA7 SIDT2 NR4A3 SORBS1 COL10A1 DNAJB1 SLC39A6 TCFL5 OPTN PRKCD PAPSS2 ERMP1 NFKB2
DUSP14 SOX11 SLC26A3 CRLF1 SPAG1 TRPS1 SPTSSA SCD GALNT3 ALOX5AP CEACAM7 LGALS3 ADCY9 CGA WASF1 ABHD3 LCK HSBP1 ALOX5 CYFIP2 DAAM1 ZNF281 HBB HAL TAGLN
SPAG9 SCRG1 MAPKAPK3 SEMA4D ACAA1 CALML4 KLHL21 GABBR2 CXCL13 IFI6 CRABP2 CITED2 SNRNP25 PNMA2 BAMBI TNS1 SELENOW PDPK1 CLPTM1 SERPINF1 STX3 PRKAR2B SNAP25 CLIC4 ENPP2
AKTIP SDC4 BTG2 ARHGAP29 ADA2 CYP4B1 BNIP3 CCNG2 STK26 NOTCH1 CTSV MARCHF2 CTSH CAP1 CD47 NXN RBKS RAD9A SLC12A2 NR4A2 GOT1 POLB GLRX TM7SF2 COMP
PBXIP1 GADD45B CYLD MOSPD1 CD36 NGRN CASP7 SYNGR2 COL3A1 FBXL12 NOSIP PPP1R1A CLEC2B HLA-A SLC31A1 PDE2A DHCR7 CORO1A REEP1 GDPD5 HK2 IGFBP5 SGK1 ASS1 DGKZ
KAZN SORT1 PTTG1IP PPME1 ITM2C CDH1 H4C3 NANS TOB1 TIMM22 SNN PTPN1 SCPEP1 ATP6V1D LGALS3BP BASP1 H1-2 CSRP1 BBOX1 NAT1 SLC29A1 NUPR1 DNAJC12 LGMN ERBB3
ATP6V1C1 GUK1 SKAP2 GLS KIF1B SPTAN1 HSPA1A MMP9 MLEC SLC27A2 NUDCD3 CRELD2 MICAL2 SULT1A1 ADH5 PLEKHB1 GLT8D2 MT2A CCDC28A ZNF586 DRC9 IGKV1-5 ATG2A DGKA C3AR1
SLC2A3 ACSL3 CTH VAMP8 CSTA LEF1 AMDHD2 PPP3CA MYO1B DEPTOR SLC24A3 GSN MT1X DYRK3 RTN3 PCMT1 CMAHP TMEM45A ALDH2 CD55 SERPINI1 GPX3 IGHM RAB31 COL9A3
SIK1 AZGP1 ASMTL BST2 MT1F BIK BNIP3L AAMDC STUB1 HERPUD1 SLC38A1 HEBP1 CFB CALD1 VDR GUSBP11 CTSW ATP6V0D1 TIMP3 PRDX2 HES1 ROGDI NLRP2 CFAP20 MUC2
SUSD4 AMFR IGLL3P CCNA1 KLF4 CRISPLD2 GPN3 RGS10 CA2 PCK1 MNDA RBP4 POR KCTD5 NARF PNPLA2 KIAA0040 GNAS DCTN3 ALDOC IFI30 CLCA1 FDFT1 UCP2 MCOLN1
DNAJC6 TOR1B NFIL3 KDELR3 MICB ENPP1 COL1A1 ESRP1 EIF4A3 PTGDS TPD52 RABAC1 SLC15A2 ATP2A3 NEU1 SARAF CTSA H1-0 OPN3 PAN2 EAF2 ITM2A ZBTB18 SLC46A3 LUM
FCGBP RAP1GAP MPC1 ADD3 MXRA7 NPTX2 ADH1B TPPP3 NEAT1 TNFSF10 MAPT CHEK2 MAGEA4 SULF1 LYST TRAPPC4 ADGRF5 SH3YL1 CPB1 RYBP RRAGD VAMP1 IFITM1 JUNB RAB11FIP1
OGA DHCR24 HTATIP2 PLTP WFS1 PRSS3 HSPA6 TPSAB1 RGS16 PLD3 MAP7 HSD17B12 IGKV4-1 CCN3 LCP1 SRPK2 NEFM ZDHHC11 SLC75A1 FABP4 FOXO4 MS4A4A NDRG1 TPP1 BTK
RIDA DHRS2 MSMO1 FABP1 WIPI1 RAB29 TEX2 MOAP1 TOX3 AQP1 CGRRF1 CD22 GAS6 TMEM158 HECA RHOB PLA2G15 IGLV2-23 MCAM BLNK C4BPA KLHL24 TUFT1 APLP2 NRGN
CLTB MGP EPHA3 NPC1 LPIN1 FOS CLDN10 IFIT1 MTUS1 PLAAT3 ATF3 GNS CD52 PEPD CCDC69 TMC6 WFDC2 CD69 PRUNE2 ABAT TUBA1A RCAN1 PAEP PRKCZ CETN2
STK17A SLC26A2 CIB1 DCN HOOK2 IDI1 VWA5A MAGEA3 ARG2 CLDN5 MICAL1 SFXN3 COQ8A CRIP1 PEG3 HAMP SMYD3 ALDH4A1 LIMA1 DDC FBXO2 SPARC CPM RMC1 HMGCR
SRD5A1 INPP5F FLNA NAGK STAT1 KRT20 FAM234B ALAD SLC1A1 MAOB CCL20 NHERF1 TXNDC9 GNAI2 S100A14 PHKG2 HSPA4L MAF RPS6KA2 CLEC3B DAB2 TUBA4A CHI3L1 LPCAT1 ETNK1
ARID5B INSIG1 GABARAPL2 ITGB2 CHGB CTSZ NCALD

Decreased expression (513):
ABCA1 ABCC1 ABCC3 ABCC4 ABCE1 ABL1 ABLIM1 ADAM12 ADGRL2 ADM ADORA2B AGR2 AKAP12 AKAP8 AKR1B10 AKR1C1 AKR1C2 AKR1C3 ALCAM ALDH1A1 ALDH1A3 ALDH3A1 ALDH3A2 ALDH5A1 AMMECR1
AMOTL2 AMPH ANK3 ANP32A ANP32B ANXA1 ANXA10 ANXA3 APOL3 ARGLU1 ARID1A ARMCX2 ARPP19 ASAP2 ATF1 ATF5 ATXN10 AURKA AUTS2 AXL BAG2 BAX BAZ1A BCLAF1 BEX1
BEX3 BHLHE40 BHLHE41 BHMT BMP2 BTG3 C6orf62 CA12 CAD CADM1 CADPS2 CAPN2 CAST CAV1 CBFB CBR3 CCDC86 CCL19 CCL2 CCNA2 CCND1 CDC20 CDC25B CDC42 CDH2
CEACAM6 CEBPD CELSR1 CES1 CFI CFLAR CHL1 CHST2 CIAPIN1 CKAP4 COA3 COL4A5 COL4A6 COL5A2 COMT CREB1 CRIM1 CSGALNACT1 CST1 CTPS1 CTSS CUL5 CXCL11 CXCL14 CXCL2
CXCL5 CXCL8 CXCL9 CYP1B1 CYP24A1 CYP4F11 CYP4F3 CYREN DACH1 DCBLD2 DCLK1 DCTD DDX17 DEK DHRS3 DIO2 DKK1 DNPH1 DPT DPYD DRAM1 DST DUOX2 DUSP3 DUSP4
ECPAS EDN1 EFEMP1 EFS EGFR EIF1AY EIF4A1 EIF4B ELOVL2 EMG1 EMP3 ENC1 ENO1 EPN2 ERAP2 EREG ESR1 ETS2 EXOSC4 EYA2 F12 F2RL1 F5 FBLN1 FBN2
FBXO11 FGB FGF2 FHL2 FKBP10 FOSL1 FOSL2 FRZB FSTL1 FUT1 FXYD2 GABPB1 GALNT7 GAS2 GASK1B GBE1 GBP1 GBP2 GCLM GDF15 GEMIN4 GNG11 GNL3L GOLGA8A GPM6B
GPR171 GPX2 GREM1 GRIA2 GRWD1 GSAP GSE1 GSPT2 GSTO1 GSTT1 GTPBP8 GULP1 GZMB HAS2 HDDC2 HDGF HDGFL3 HEY1 HGD HMGB2 HMOX1 HNRNPA3 HNRNPD HOPX HOXA10
HOXA5 HOXB2 HOXB7 HSD17B11 ID1 ID4 IDO1 IFRD2 IGF1R IGF2BP3 IGFBP4 IGFBP6 IL7R ILF3 INAVA IRAK1 IRS1 ISOC1 ITGAE JADE2 KANK1 KCNJ16 KCNN4 KDM5D KEAP1
KIAA0753 KIF18B KIZ KLF9 KLK11 KRT13 KRT15 KRT18 KRT4 KRT6A KRT6B KRT7 KYNU LAMB1 LAMC1 LAMP5 LARP1 LCN2 LHX2 LIF LMNB1 LMNB2 LPAR6 LRRFIP1 LSM6
LTF LY6D LYPD1 LYZ MAFF MAGEA6 MAP1B MAPK6 MARCKS MCL1 MCTP1 MDFIC MDK MECOM MEIS2 MET MEX3D MLLT11 MLPH MME MMP10 MMP7 MRPL15 MRPL58 MRPS2
MRPS30 MSMB MTA1 MUC5B MX2 MYC MYH10 MYH11 MYO5C MYOF MZT2A N4BP2L2 NBN NEBL NEIL3 NES NETO2 NFE2L2 NFIB NFKBIA NIBAN1 NID1 NKX3-1 NLGN4X NME4
NOP16 NPAS2 NPM1 NPY1R NQO1 NR1D2 NR1H2 NR2F6 NR3C1 NRCAM NREP NRIP1 NRP1 NSMAF NTS NUCKS1 NUP50 NUP62 NUP85 OBSL1 OLFM4 P3H2 PARP2 PARVB PAX6
PBX1 PCCB PDE4B PDGFA PDGFC PDS5B PDZK1IP1 PER2 PFAS PGD PGLS PHIP PHLDA1 PIGB PIP PIR PLAGL1 PLAUR PLEKHJ1 PLK1 PNISR PNN POLE2 POLR2I PON2
PPBP PRMT1 PRR7 PSCA PSD3 PTBP1 PTHLH PTN PTPRZ1 PTX3 PWP1 QKI RAB11FIP2 RAB13 RAB4A RAD23B RBMS1 RBMX RCBTB2 RCN1 RDX RGCC RGS5 RHOBTB1 RIN2
ROBO1 RPIA RPL37A RPL38 RPP38 RPS11 RRS1 RTP4 S100A10 S100A12 S100A2 S100A7 S100P SALL1 SAMSN1 SCAF8 SCG5 SCRN1 SEC22B SEL1L3 SENP6 SERPINA1 SERPINB1 SET SETBP1
SFN SFRP1 SINHCAF SLC16A4 SLC35F2 SLC35G2 SLC39A8 SLC3A1 SLC47A1 SLC4A4 SLC5A6 SLC7A1 SLC7A11 SLCO1B3 SLIT2 SLPI SMAD3 SNRPE SORBS3 SORD SOX17 SP3 SPART SPOCK1 SPOCK2
SPRR1A SPRR1B SPRR3 SPRY2 SRC SREK1 SRGN SRSF1 STAG2 STC1 STC2 STEAP1 STEAP3 SUMO2 SUV39H1 SYNCRIP TBC1D9 TBL1X TCERG1 TCF4 TFAP2B TFF1 TFPI2 TGFB3 TGFBI
TGIF1 TGM2 THBD THBS1 THBS4 TIMM13 TIMM9 TLCD3A TLK1 TM4SF1 TMPO TNFAIP2 TNPO1 TNS3 TP53 TP53I3 TPBG TRBC1 TRIM16 TRMT11 TSC22D1 TSEN2 TSKU TSPAN8 TUBB
TUSC3 TWIST1 TYMS UBE2E1 UBE2E3 UBE3A UCHL1 UCK2 UGDH ULK2 UPK1B UQCRFS1 USP1 USP22 USP7 VCAN VEGFA VWF WDR43 WDR82 WEE1 WIF1 WNT5A WT1 WTAP
XIST YBX3 YWHAE ZBTB1 ZBTB20 ZBTB38 ZFP36L1 ZFP36L2 ZHX2 ZMYND11 ZNF512B ZNF532 ZNF652
